Organism: Homo sapiens
Source: Enrichr library L1000 Kinase and GPCR Perturbations
Set type: genes differentially expressed after knockdown, knockout, mutation or overexpression of the named gene
Resource: https://clue.io/

Up-regulated or higher (300):
ABL2, ACADL, ACAP2, ACTA1, ACTN1, ADAM22, ADAMTSL4, ADCYAP1R1, ADRA1A, ALX4, ANK1, ANKRD11, AP1G2, APEX2, ASMTL-AS1, ATP2B3, ATP6AP2, ATXN7L1, AVPR1A, AVPR1B, AZGP1P1, BLCAP, BNIP2, BPNT1, BZW2,
C1RL, C22orf46P, C5, CABP5, CACNB1, CACNG1, CAMK2B, CBLB, CC2D1A, CCDC181, CCDC87, CCDC88A, CCT8L2, CD101, CDH16, CDX4, CHRND, CLCN2, CLUL1, COL11A1, COX6A2, CPLANE2, CPLX2, CRACDL, CRP,
CSGALNACT2, CTNS, CXCL2, CXCR2, CYP27A1, CYP4F2, DBH, DCHS2, DELEC1, DGCR8, DGKB, DIRAS3, DLG4, DLGAP2, DLX6, DMXL2, DTNB, E2F2, EAPP, EEA1, EED, ENTPD2, ENTREP2, EPB41L5, FAM120C,
FAM174B, FAM215A, FARS2, FBXO24, FCN2, FGF20, FGF8, FGFR4, FN3K, FOXL1, FRMPD4, FSCN2, FXYD7, GABRR2, GAD2, GADD45A, GADD45GIP1, GDF11, GDNF, GEMIN7, GGA1, GNAT2, GNRH2, GPATCH4, GPR4,
GPR68, GRB2, GRIA4, GRK4, GTF2F2, GUCY2D, H2AC13, HABP4, HCN2, HEXA-AS1, HHLA1, HLA-A, HLA-DQB1, HOXA4, HOXA6, HOXC13, HTR2C, HTR7, ID2B, IER3, IFNA6, IGF2-AS, IL18BP, IL3RA, IRF2BP1,
KATNIP, KCNG1, KHDRBS2, KLF17P1, KLHL22, KLHL35, KLK14, KRT19P2, KRT36, LARGE1, LARP4B, LEMD3, LILRA4, LIPA, LMAN1, LOC100130331, LOC100134713, LOC400084, LOC440792, LPAL2, LPAR4, LRFN3, LRRC3, LRTM1, LUZP2,
LY6G6E, LZTS1, MAFK, MAP3K13, MAPK4, MARK1, MAST3, MATR3, MBL1P, MEF2D, MGAT5, MLL4, MOS, MRTFA, MSH3, MTHFD2L, MTRF1, MTSS2, MVP, MYBPH, MYF6, MYH3, N4BP2L1, NBR2, NEU3,
NGB, NMRK2, NOVA2, NPY6RP, NSD1, NSD3, NSUN6, NUDT13, NUDT7, OR10C1, OR7C1, OSBPL11, OTOF, PACSIN3, PAX3, PAX8, PCDHA5, PCDHB17P, PCDHB6, PDCD11, PDE12, PDX1, PFKFB3, PHEX, PHKG2,
PIGB, PIN1P1, PIR, PKNOX1, PLEKHJ1, PLLP, PNPLA6, POLR2F, PPARA, PPARD, PPFIA2, PPP1R37, PPY2P, PRDM11, PRLH, PRORP, PRPF40A, PRR34, PSMD9, PSPH, PTGFR, PTH, PYGO1, RAB2A, RAB31,
RAB40A, RAD50, RALYL, RAP1GAP, RASSF8, RBBP9, RBMXL2, RCVRN, REC8, RFX1, RIBC2, RPL19, RPL24, RPL7, RPS16, RPS3A, SDHA, SDK2, SEMA3C, SEZ6L, SHBG, SIRT3, SLC12A5, SLC35E2A, SLC35F6,
SMIM2, SPAG8, SPATA31C2, SPEF1, SPIDR, SPP1, ST7, STXBP5L, SYN1, SYT17, SYT5, TAF7L, TAS2R4, TBX1, TBX2, TCP10L, TDP2, TMEM212, TMEM258, TMEM94, TMOD2, TMSB10, TNKS2, TP63, TRAPPC3,
TRAPPC6A, TRMT1L, TRPC5, TRPV4, TSGA10, TTF2, TUBB4A, TUBB7P, TULP1, TXLNG, UBE2D1, VPS13D, WASL, WSCD2, ZBTB7C, ZFR2, ZNF155, ZNF177, ZNF235, ZNF280D, ZNF355P, ZNF471, ZNRF4, ZP2, ZSCAN9

Down-regulated or lower (300):
ABCC2 ACHE ACOT9 ACR ACTG1 ACTL8 AGO2 AGRN AKAP4 ALLC ANKRD34C ANXA7 AP2A2 APOO ARID5A ARPIN ATP5MJ ATP6V0A2 BIRC5 BMPR1A BMPR1B BRCA1 BRMS1 BTNL3 BUB1
C13ORF41 C1orf159 C3orf36 CA14 CA5B CACTIN CCDC93 CCNF CCNT2 CD209 CD34 CDC20 CDC25C CDC6 CDC7 CEACAM3 CHAC1 CHM CHMP6 CINP CLIC4 CLTC CNOT2 COLEC10 COMMD4
COX5B CPSF4 CRHR1 CRYGD CT62 CYB561 CYLC1 CYP4A22 DGKD DGKE DNA2 DNM1L DRICH1 E2F5 EDC3 EEF1A1 ENDOU ENOPH1 EPB41L4B EPN2 ERCC6L ERO1A EVX1 EXOSC9 EXT2
FAM184A FANCI FASTK FBXO22 FLJ20712 FMO6P FOXN3-AS2 FPR1 FPR2 GABARAPL3 GDAP1L1 GDI1 GET3 GINS2 GJA8 GOLGA6A GP6 GPC5 GPR107 GPR12 GPR32 GUCA1B H3C1 H4C5 HACL2
HDAC6 HEG1 HFE HNF1A HOMER2 HPF1 HRH4 HSF2 HSPA12A HTR1D HYDIN ICA1 ICOSLG IFNA10 IFNA2 IL22 INE1 JMJD6 KANK1 KCNC2 KIF1C KIFBP KIFC3 KIR2DS1 KIR2DS2
KLHL11 KLRD1 KRTAP1-3 KRTAP2-4 KRTAP5-9 LBR LMO1 LMOD1 LOC100507284 LOC284244 LOC646934 LRRC20 LTK LYSET MADD MAPK8IP2 MBOAT7 MCHR1 MCM3AP MFSD6 MGST2 MRPS16 MRPS2 MSH6 MUTYH
MVD MXD1 NDUFAF5 NEUROD2 NFYA NMBR NOC4L NOL12 NPR1 NPVF NR1I2 NR2F6 NSUN7 NUCB2 NUP205 NUP85 NYX OCLN OR1D2 OR1F2P OR1G1 OR2S2 OR7A17 OR7E24 OSBPL10
P4HTM PART1 PAX7 PCDH1 PDSS1 PFDN5 PGRMC1 PIMREG PIN1 PLK4 PNP POLQ POLR2C POLR2L POMGNT1 PPIA PPP2R5A PRKAA2 PRPH2 PRPS1L1 PSG11 PSMA4 PSMA5 PTDSS2 PTGIS
PTPN12 PTPRJ RBBP6 RBMX RBP3 RET RFC1 RFC5 RFPL3S RGSL1 RNF123 RNMT ROBO4 RPL23A RPL32 RPL34 RPL41 RPL7A RPLP0 RPLP1 RPN1 RPS10 RPS12 RPS13 RPS15A
RPS18 RPS19 RPS23 RPS24 RPS3 RPS4X RRH S1PR2 SCAF11 SDC1 SEC31B SERPINB6 SIGLEC1 SLC13A3 SLC1A2 SLC2A4 SLC35A1 SLC35B1 SLC5A4 SLC5A7 SLC6A11 SMU1 SNRNP40 SNRPA1 SP3P
SRBD1 SRM TAS2R16 TAS2R8 TASOR TBR1 TCP10L3 TEDC2 TGFA TGOLN2 THRAP3 TIAM2 TIMELESS TINF2 TM9SF1 TMEM50A TPM4 TRAFD1 TRIP13 TRPC1 TRPV5 TSPAN4 TTLL12 UBAP2L UBE2I
UBR4 UBTF ULK4 UNC45A UROS USP1 USP49 VCP VCPIP1 WNT10B XPO6 YJU2B YTHDC2 ZBTB5 ZNF174 ZNF184 ZNF197 ZNF250 ZNF286A ZNF362 ZNF460 ZNF586 ZNF695 ZNF768 ZNF79

Gene list: GSK3B knockdown 96h PC3
